# CRCGN014_HEPG2_24H:C15

Organism: Homo sapiens
Source: Harmonizome dataset Carcinogenome Chemical Perturbation Carcinogenicity Signatures
Set type: small molecule perturbation
Association: gene-small molecule perturbation associations by differential expression of gene following small molecule perturbation
Measurement: gene expression by L1000 assay

citral 40.6 um perturbation at 24 h in HEPG2 (Carcinogenome)

Increased expression (12):
- NUDT9 (nudix hydrolase 9)
- P4HTM (prolyl 4-hydroxylase, transmembrane)
- NOTCH1 (notch receptor 1)
- ADGRE5 (adhesion G protein-coupled receptor E5)
- SFTPB (surfactant protein B)
- INPP4B (inositol polyphosphate-4-phosphatase type II B)
- ABCC5 (ATP binding cassette subfamily C member 5)
- IKZF1 (IKAROS family zinc finger 1)
- BIRC2 (baculoviral IAP repeat containing 2)
- MAP7 (microtubule associated protein 7)
- CHN1 (chimerin 1)
- STIMATE (STIM activating enhancer)

Decreased expression (9):
- ZNF586 (zinc finger protein 586)
- HSD17B11 (hydroxysteroid 17-beta dehydrogenase 11)
- PPP2R5E (protein phosphatase 2 regulatory subunit B'epsilon)
- THAP11 (THAP domain containing 11)
- IARS2 (isoleucyl-tRNA synthetase 2, mitochondrial)
- ST6GALNAC2 (ST6 N-acetylgalactosaminide alpha-2,6-sialyltransferase 2)
- NRIP1 (nuclear receptor interacting protein 1)
- ZMIZ1 (zinc finger MIZ-type containing 1)
- TSPAN4 (tetraspanin 4)
